# CPC006 HA1E 24H-rlm-2-12-10.0

Organism: Homo sapiens
Source: Enrichr library LINCS L1000 Chem Pert
Set type: genes differentially expressed after treatment with a drug or compound
Resource: https://clue.io/

Up-regulated or higher (25):
MPP3 ANGEL2 ITPR1 IFT74 GFPT1 TSKU BAZ2A BCAP29 SEC61A2 CYP2J2 CENPE PGRMC1 ADAM10 RGS2 ACAT2 APBA1 LRPAP1 SNTB2 CD52 EFCAB14 IDH1 ATG4A OR7E47P CD40 ALG6

Down-regulated or lower (7):
- NR0B2 (nuclear receptor subfamily 0 group B member 2)
- RREB1 (ras responsive element binding protein 1)
- MTHFD2 (methylenetetrahydrofolate dehydrogenase (NADP+ dependent) 2, methenyltetrahydrofolate cyclohydrolase)
- IPO7 (importin 7)
- ERG28 (ergosterol biosynthesis 28 homolog)
- NPEPL1 (aminopeptidase like 1)
- RPA1 (replication protein A1)
